Organism: Homo sapiens
Source: Enrichr library LINCS L1000 Chem Pert
Set type: genes differentially expressed after treatment with a drug or compound
Resource: https://clue.io/

Up-regulated or higher (104):
ABCA1, ACTG1, ADM, AGL, AKAP13, AKTIP, ALDOB, AMDHD2, ANKRD10, ANKRD12, AP1M2, APOE, ARID1A, ASIC2, ATG10, ATG9A, ATP1A1, ATP2C1, AURKA, BAP1, BBX, BCLAF1, BMAL1, BNC2, BSPRY,
C11orf71, C5, CASKIN2, CBFA2T2, CCDC59, CCHCR1, CCNC, CCND1, CD44, CD81, CDC42EP1, CDHR1, CLN3, CNOT6, COL1A1, CPNE6, CREB3L1, DERA, DICER1, DKFZP434A062, DRD1, DSG2, ENTREP3, EP300, EPHA3,
ERGIC3, ESR1, FBXL12, FOXC2, GABRB3, GRIK1, H4C4, HADHA, HDGFL3, HEMK1, HFE, HLF, HLTF, HNF4G, HSP90B1, HSPH1, IGF2R, IGHM, ITCH, KERA, LAMB4, LAP3, LHX1, MAP4K5, ME2,
MNAT1, MRPS2, MTCL1, NOTCH1, NPHP4, NPTN, NPTX1, NUDT21, OPRM1, PHGDH, PKLR, PMS2P5, POLD4, PRCP, PTK2B, PTPRC, RAB11FIP2, RAB5A, SLC26A1, SLC27A3, SYNGR3, TGM2, TMEM231, TMT1A, TP53BP1,
TRIM13, UBE2C, WASHC3, ZNF586

Down-regulated or lower (56):
- HBP1 (HMG-box transcription factor 1)
- CEP57 (centrosomal protein 57)
- APOC4 (apolipoprotein C4)
- PMAIP1 (phorbol-12-myristate-13-acetate-induced protein 1)
- ASGR2 (asialoglycoprotein receptor 2)
- PRPF18 (pre-mRNA processing factor 18)
- EIF5 (eukaryotic translation initiation factor 5)
- ACOT7 (acyl-CoA thioesterase 7)
- HTR3A (5-hydroxytryptamine receptor 3A)
- ALPL (alkaline phosphatase, biomineralization associated)
- CNTNAP1 (contactin associated protein 1)
- ANXA2P3 (annexin A2 pseudogene 3)
- GP9 (glycoprotein IX platelet)
- DOK4 (docking protein 4)
- SCP2 (sterol carrier protein 2)
- DAXX (death domain associated protein)
- APOOL (apolipoprotein O like)
- KDR (kinase insert domain receptor)
- PPP6R1 (protein phosphatase 6 regulatory subunit 1)
- ACO2 (aconitase 2)
- ASF1B (anti-silencing function 1B histone chaperone)
- COL11A1 (collagen type XI alpha 1 chain)
- ZNF862 (zinc finger protein 862)
- BCAR3 (BCAR3 adaptor protein, NSP family member)
- CDK10 (cyclin dependent kinase 10)
- LHFPL6 (LHFPL tetraspan subfamily member 6)
- KCNJ12 (potassium inwardly rectifying channel subfamily J member 12)
- SESN1 (sestrin 1)
- GPX1 (glutathione peroxidase 1)
- COMMD8 (COMM domain containing 8)
- CA14 (carbonic anhydrase 14)
- AQP7 (aquaporin 7)
- PAX8 (paired box 8)
- ADRB3 (adrenoceptor beta 3)
- ZNF91 (zinc finger protein 91)
- ATP5PF (ATP synthase peripheral stalk subunit F6)
- ASS1 (argininosuccinate synthase 1)
- KRT8P12 (keratin 8 pseudogene 12)
- CTDSP2 (CTD small phosphatase 2)
- ECEL1 (endothelin converting enzyme like 1)
- CHP2 (calcineurin like EF-hand protein 2)
- ZNF83 (zinc finger protein 83)
- BEX4 (brain expressed X-linked 4)
- OXCT1 (3-oxoacid CoA-transferase 1)
- OXA1L (OXA1L mitochondrial inner membrane insertase)
- ABCC5 (ATP binding cassette subfamily C member 5)
- IFRD2 (interferon related developmental regulator 2)
- ZNF821 (zinc finger protein 821)
- PAFAH1B3 (platelet activating factor acetylhydrolase 1b catalytic subunit 3)
- ART3 (ADP-ribosyltransferase 3 (inactive))
- EGFR (epidermal growth factor receptor)
- MAMLD1 (mastermind like domain containing 1)
- H1-1 (H1.1 linker histone, cluster member)
- CDC42EP4 (CDC42 effector protein 4)
- BABAM2 (BRISC and BRCA1 A complex member 2)
- KAZN (kazrin, periplakin interacting protein)

Set: CPC006 EFO27 6H-nsc 95397-10.0
